Gene list: Down-regulated Genes In HdhQ111 Vs WT Mice GSE97101
Species: Homo sapiens
Database: Enrichr library HDSigDB Human 2021
Study: GSE97101
Set type: gene signatures collected for Huntington's disease research
Resource: https://www.hdinhd.org/

Genes (80):
ABI3BP, ACKR2, ADCY5, ADORA2A, ANKRD35, ARPP19, ARPP21, C2CD4C, C4A, C4B, C4B_2, CCDC88B, CD4, CHRNA4, CLSPN, CNR1, CNTNAP3, CNTNAP3B, CNTNAP3C, COCH, CPNE9, CROCC, CYP2A13, CYP2A6, CYP2A7,
DDIT4L, DDN, DGAT2L6, DUSP18, EPOP, FBXL16, FGF3, GABRD, GASK1B, GPR6, GPX6, GSG1L, HIPK4, HRK, IER5L, IL2RB, INPP5J, KCNH4, KRT9, LRRC10B, MAFA, MAS1, MYH7, MYH7B, MYO5C,
NETO2, ODF4, PDE10A, PDE1B, PENK, PLK5, PPP4R4, PRADC1, PTCH2, PTPN7, PTPRVP, RASGRP2, RASL10A, RBP4, RGS14, RPS6KA4, RYR1, S100A10, SCN4B, SEC14L3, SERPINB1, SLC4A11, STC1, TMPRSS6, TRAIP,
VWA7, WNT4, WNT8B, ZBTB18, ZFPM1
